Organism: Homo sapiens
Source: Harmonizome dataset LINCS L1000 CMAP Signatures of Differentially Expressed Genes for Small Molecules
Set type: small molecule perturbation
Association: gene-small molecule associations by differential expression of gene following small molecule perturbation
Measurement: gene expression by L1000 assay

Increased expression (27):
KCTD12 NCF2 SYNM FHL1 ADIRF SLC4A4 HCAR3 IL32 PTPRN2 SNX10 MAOB MT1E C4BPA SERPINA3 IGFBP7 RAB11FIP1 CXCL5 TNFSF10 SPARCL1 SAT1 MEIS2 EIF5A ADCY9 1060P11.3 ARPP19
CSTA SFN

Decreased expression (11):
CCNE2, CD200, CEMIP, DUSP5, FZD7, GNAS, HPGD, SPRED2, STC2, UCHL1, UCP2

Gene set: BRD-K43389698_BMS-387032_BT20_3_h_0.04_um
